# MMP15

Organism: Homo sapiens
Source: Harmonizome dataset LINCS L1000 CMAP CRISPR Knockout Consensus Signatures
Set type: gene perturbation
Association: gene-gene associations by differential expression of gene A following perturbation of gene B
Measurement: gene expression by L1000 assay

matrix metallopeptidase 15 (membrane-inserted). Proteins of the matrix metalloproteinase (MMP) family are involved in the breakdown of extracellular matrix in normal physiological processes, such as embryonic development, reproduction, and tissue remodeling, as well as in disease processes, such as arthritis and metastasis. Most MMP's are secreted as inactive proproteins which are activated when cleaved by extracellular proteinases. However, the protein encoded by this gene is a member of the membrane-type MMP (MT-MMP) subfamily; each member of this subfamily contains a potential transmembrane domain suggesting that these proteins are expressed at the cell surface rather than secreted. [provided by RefSeq, Jul 2008] (NCBI Entrez Gene Database, 4324)

Increased expression (249):
BCHE, LGALS13, BEX1, CAV1, CASP10, CCP110, SMC1A, REEP1, DIPK1A, NTS, SRC, MEF2C, GAD1, MAGEA3, CHRDL1, ABHD6, ADGRG2, CES1, PIR, FHL1, FLRT3, ALDH1A1, TGFBR3, ITM2A, NCAM1,
TTLL7, AKR1C3, PBX1, NELL2, PTCH1, HS2ST1, GAS1, RTN1, FADS1, NAP1L3, AOX1, MAN2A1, CDK5R1, OLFM1, THAP11, PRUNE2, SNAP25, NID1, ADGRL2, AXL, TCEAL2, BBX, DPYD, PRAME, SLC39A8,
ANXA10, LAMP5, APOL1, MAGEA12, S100P, DNAJA3, TKTL1, SPOCK1, CLGN, ADAM23, PTPRZ1, GPRASP1, RNF167, RAB33A, S100A8, H1-10, CTNNAL1, APOD, NXPE3, FNDC3B, SRPX, FEZ1, CKAP4, PLXNC1, PLD3,
CNPY3, SHOX2, DKK1, FGL2, PLP1, DAPK1, MINK1, NHS, SYT1, PCP4, PLCB4, PSD3, DLK1, VLDLR, CUX2, ENC1, VIM, PNMA2, CLCA2, ICAM2, FKBP1B, NEFH, GPM6B, SH3GL2, SAXO6,
CCDC85B, TNS3, TMSB15A, TSPAN8, CSRP3, TSPAN7, GNE, PRKCB, BASP1, YEATS4, EMP3, LRP4, DUOX2, ABHD17A, GSTM3, ITGA4, MMP2, LOC283683, FAM169A, AGTPBP1, GALC, CPS1, NEUROD1, STK38L, MARCKS,
VAMP2, MARK1, ETV5, EDNRB, SPART, MPPED2, PKIA, RRBP1, NR0B1, MLLT3, ID1, DNM3, TIMM22, PLEKHM1, RABGGTB, NDNF, RPS6KA5, HMG20B, GPRC5B, MAGEA11, SNX7, MYOT, KCTD14, DMD, SLC38A1,
CYRIA, KCND3, SPAG16, ATP1A2, HSD17B12, TPPP3, EFHD2, GRK5, KAZN, COL4A6, UAP1, TMEFF1, HYOU1, ARMCX1, IRS1, SUB1, C1orf115, PLBD1, LUC7L3, PFN1, PTBP2, NSG1, DKK2, FBXO11, PELI2,
FBXO21, CCK, TUBB4A, CHKB, LGR5, TAGLN3, LTA4H, GDF10, ADAM22, GABRA1, GSTA4, RELB, EHD3, MECOM, CD1D, NAP1L2, SH3GL3, USP9X, GSTA1, FAM13A, MTA1, FUT9, ITGA8, INA, NRGN,
PRKACB, LAMB1, ADGRG6, LMNB2, FRZB, DYNC1I1, CD200, KIF2A, NUCB1, RECK, PPP1R3C, TLN1, SLC6A15, HMGN5, GUCY1B1, CELF2, C7, PDZD8, CARMIL1, NPTX2, PIP4K2A, PIN1, RXYLT1, ROR1, FERMT2,
PLLP, CSF2RB, LOC730101, PIP5K1B, TBC1D9, NRN1, RERE, PSAT1, VPS37B, SEC14L1, PFAS, MBNL1, SV2C, CST4, AMPH, MYBPC1, S100A12, MPDZ, CTNNA2, ANO3, TUBA4A, MAP1B, PLIN2, CDC7

Decreased expression (250):
S100A10, IKBKE, DSP, AMDHD2, PHLDA2, CA2, NUSAP1, RGCC, RAB25, LIF, EGR3, S100A14, LSM5, BIK, SIRT3, TM4SF1, EPCAM, NR4A2, VAMP8, BLTP2, STC2, ATF3, TACSTD2, CLDN7, PI3,
CXCL8, FIS1, EGR1, KRT18, ISG15, LXN, IFI6, IFIT1, MAP7, SH3YL1, DEFB1, S100A2, MDK, CRABP2, CDH1, FOLR1, SLC4A1, TCL1A, AREG, NUPR1, CST6, CRYBG1, TSC22D1, IL17RB, CHMP4A,
CLDN8, MUC1, PERP, EMP1, RGS2, ALAS2, MYB, SAT1, DPP4, ATP8B1, TFRC, TRIM29, INHBB, LTB, ST14, MREG, RBM3, CD52, TUBB2A, RBM47, MPZL2, ALDH5A1, SLC25A37, POSTN, TARP,
TRPS1, GLRX5, ESRP1, TFPI2, TRIM22, DDIT4, SPRR3, BPGM, TRIM14, MIR22HG, YBX3, ASNS, PRDX2, LCN2, ANKRD10, XPO7, CDH6, SMCO4, CCL20, MOCOS, FOSB, SPINT1, KLF6, SPRR2B, DHDDS,
SMARCD3, LGALS3, OAS1, H1-0, TNFRSF12A, ISG20, IFI44L, MALL, CD59, CFB, COL1A2, RSAD2, EVA1B, CHMP1B, RCAN1, APLP2, GUSBP3, TPBG, CD9, JUP, ANXA9, RPL26L1, MAF, HBEGF, EIF5A,
PDZK1IP1, EIF4A3, KDELR3, SPON1, ZNHIT1, FAS, ADI1, ASPH, UGT2B28, KLK7, NAXD, SMPDL3A, SDC4, EMC3, PCLAF, HEBP2, PDGFD, SERINC5, PTP4A1, TPM2, IFITM1, SPRR1A, STAP2, PHF11, SYBU,
BDKRB1, SSBP1, ANPEP, CHODL, UBE2E3, ZFP36, NT5E, APOLD1, BSPRY, MET, LAMTOR3, EPHB2, MCL1, SOX9, KRT14, CCNG2, STYXL1, LOX, DENND1B, ID3, ATP5F1C, SCD5, RPS5, MPC2, MRPL40,
SLC4A4, KLK6, SPATS2L, TCIM, PTN, KRT15, KRT6B, RARRES1, ZMAT3, SLC50A1, RGS10, CA12, RNF128, CKS2, IFI27, MYO1B, ADIRF, EPB42, BUD31, HIRA, TTC39A, HMGB2, AHSP, KRT8, MAP3K5,
MMP9, SOX11, MMP11, SERPINH1, HSBP1, IRF7, LTBP1, BMERB1, DYNLT1, PRKAR2B, MARCHF8, TMCC2, TGIF1, CD55, ZG16, AK1, RAD23B, MX1, RUNX1, INHBA, DAXX, TBX3, SEMA3A, PHLDA1, RNASE1,
KCNF1, SOD2, S100A7, MXI1, POLR2J, ICA1, HOXB7, OXTR, DCK, TENT5A, BAG1, SCD, RBKS, PLXNA2, TMEM9B, NMD3, PSMC3, MSMO1, BID, HBD, TNFAIP1, IFT20, GRB7, ANXA2P2, RSL1D1

Link: https://ncbi.nlm.nih.gov/gene/4324
